Organism: Homo sapiens
Source: Enrichr library LINCS L1000 Chem Pert
Set type: genes differentially expressed after treatment with a drug or compound
Resource: https://clue.io/

Up-regulated or higher (62):
ABR, ANXA2P2, ATAD2, BNIP3, CGA, COL4A3, COPZ1, CRK, CYLD, DCAF11, DKFZP434A062, DTNA, ETS1, GABPB1, GAPDH, GOLT1B, GTF2H2B, H2BC8, HAVCR1, HMOX1, HNRNPR, HSPG2, HTR5A, HUNK, HUS1,
IGF1R, IGHMBP2, IL12A, IL17RC, IMPDH1, IQCH, ITCH, KAT8, KCTD7, MCUR1, MRFAP1L1, NCAPD2, NFKBIE, NPAS2, NRIP3, NSUN6, NUP88, OPRM1, PPFIBP2, PPIA, PPIB, PPID, PRDM16, PRPF18, RELB,
SLCO5A1, TAF6, TAPBPL, TBC1D1, TCFL5, TIMM9, TM4SF1, USP7, WASHC4, YIPF1, ZBTB24, ZFAND5

Down-regulated or lower (35):
- ADCY2 (adenylate cyclase 2)
- ADGRB1 (adhesion G protein-coupled receptor B1)
- APOC4 (apolipoprotein C4)
- ARHGAP25 (Rho GTPase activating protein 25)
- ARID1A (AT-rich interaction domain 1A)
- ARID3B (AT-rich interaction domain 3B)
- ASGR2 (asialoglycoprotein receptor 2)
- ATG3 (autophagy related 3)
- ATXN7L1 (ataxin 7 like 1)
- BAHD1 (bromo adjacent homology domain containing 1)
- BBX (BBX high mobility group box domain containing)
- BCL2 (BCL2 apoptosis regulator)
- BRCA2 (BRCA2 DNA repair associated)
- CAPRIN1 (cell cycle associated protein 1)
- CD7 (CD7 molecule)
- CDK13 (cyclin dependent kinase 13)
- CGREF1 (cell growth regulator with EF-hand domain 1)
- CLDN7 (claudin 7)
- CPNE6 (copine 6)
- CRB1 (crumbs cell polarity complex component 1)
- DLGAP4 (DLG associated protein 4)
- ERBB2 (erb-b2 receptor tyrosine kinase 2)
- ESRRA (estrogen related receptor alpha)
- FAM149B1 (family with sequence similarity 149 member B1)
- GM2A (ganglioside GM2 activator)
- HCG4B (HLA complex group 4B)
- HLA-DQB1 (major histocompatibility complex, class II, DQ beta 1)
- HNRNPH2 (heterogeneous nuclear ribonucleoprotein H2)
- IFNA2 (interferon alpha 2)
- KAZN (kazrin, periplakin interacting protein)
- KLHL21 (kelch like family member 21)
- OXCT1 (3-oxoacid CoA-transferase 1)
- RNH1 (ribonuclease/angiogenin inhibitor 1)
- SPAG1 (sperm associated antigen 1)
- TGFB1 (transforming growth factor beta 1)

Set: CPC010 HEPG2 6H-BRD-K31412180-10.0
